Organism: Homo sapiens
Source: CM4AI KOLF21J CRISPRi Gene Perturbation Atlas, Harmonizome

Up-regulated genes (254):
A1CF, ABCB11, ABCC12, ABCC9, ACER1, ACTL10, ADRA1B, AGK, AGPS, ALOXE3, ALPG, ANAPC1, ANXA13, AP1AR, APOC2, ARHGAP42, ARHGEF6, ATG4A, ATOH8, ATP5F1C, AVPR1B, AVPR2, B4GALNT2, BIK, C6orf141,
C6orf58, C9orf57, CCL27, CCSER1, CD22, CD226, CD300LF, CDCA5, CELA1, CFAP221, CFAP77, CHIT1, CHRM4, CHRNE, CIMIP6, CLEC1A, CLEC20A, CNTF, CPA5, CPO, CRISP1, CTAGE4, CTSG, CYP26B1, DBH,
DERPC, DFFA, DGCR6, DIO3, DNAAF1, DNTT, DRC5, DYNAP, DZIP1L, EFCAB12, EFCAB3, ELFN2, ERG, ETV3L, EXOC4, FAM181B, FAM240A, FAM90A1, FAM90A11, FETUB, FGD5, FGF16, FRMPD2, FYN, GALNT17,
GARIN2, GCSAM, GDPD2, GFRA1, GLIPR1L2, GNRHR, GPAA1, GPR180, GPR33, GPR37L1, GREP1, GRIN2D, GUCY1A1, H2AC14, H3-7, H3C10, HAPLN2, HIGD1C, HPS4, HSPB7, HVCN1, IGLL1, IL17RB, IL18, IL1A,
IL2RG, ITGAM, ITLN2, KBTBD6, KCNC2, KISS1, KLHL22, KLRK1, LAMP5, LCNL1, LHFPL7, LPO, LRRC31, MACROH2A2, MEDAG, MEPE, MFSD12, MGAT4D, MGLL, MOBP, MR1, MRPS15, MS4A15, MYEOV, MYH15,
MYH8, MYO1G, NANOS3, NCKAP1L, NDFIP1, NKX6-1, NLRC3, NMNAT2, NOP16, NPIPA6, NPPC, NPY2R, NR1H4, NR1I3, NR5A2, OC90, OLAH, OPN5, OR10A3, OR10G8, OR2AG1, OR2AT4, OR51A7, OR52E5, P2RX2,
PADI1, PCBP1, PCDHB4, PDE1B, PDILT, PGR, PITX3, PLA2G12B, PLA2G2A, PLSCR4, PLVAP, PNLDC1, PNPLA1, POSTN, PPM1A, PPP1R14D, PPY, PRDM13, PRDM14, PRR35, PRTN3, RARG, RBMS2, RDH8, RETNLB,
RFPL2, RGS21, RIIAD1, RND2, RNF215, RPL3L, RSBN1L, S100A5, SAA2, SCNN1G, SCPPPQ1, SEC23A, SERPINB3, SERPINC1, SFTPB, SGSM3, SH3RF1, SHC2, SHC4, SHOX, SIPA1L1, SLC10A6, SLC35F6, SLC39A12, SLC43A2,
SLC7A13, SLC7A4, SMCR8, SMPD3, SMYD1, SPATA22, SPATA31E1, SPDEF, SPINK13, SPINK14, SPMIP9, SRPRB, SSPN, SV2B, SYT15, SYT5, TBATA, TBC1D3I, TBXA2R, TEKTL1, TLR7, TMCO2, TMED2, TMEM186, TMEM203,
TMEM52B, TMIGD2, TP53AIP1, TPCN1, TPO, TPTE, TRAF3, USP17L2, UTS2, VAX2, VCAM1, VWA3B, VXN, WDR43, WSB1, XPOT, YWHAH, ZC2HC1B, ZC3H11D, ZFPM1, ZMYND11, ZNF253, ZNF497, ZNF540, ZNF648,
ZNF687, ZNF703, ZNF705B, ZNF804B

Silenced gene: ZNF33B
